# pepstatin-1328

Organism: Homo sapiens
Source: Harmonizome dataset CMAP Signatures of Differentially Expressed Genes for Small Molecules
Set type: small molecule perturbation
Association: gene-small molecule associations by differential expression of gene following small molecule perturbation
Measurement: gene expression by microarray

Increased expression (99):
ABCF2, ADA, AP2A2, AP3B1, AQP1, ARHGAP44, ARL4D, ARMC7, ARNT, ATG3, B3GAT3, B4GALT4, BCR, BIK, BMP1, BRF1, C11orf16, C1orf105, CCSER2, CD58, CELSR2, CTNS, CXCR3, CYB561, CYP3A4,
DLGAP4, E2F1, ENTPD1, ERCC4, FAM234B, FBXL18, FGF9, GABRA4, GLTP, GPC1, H1-6, HIF1AN, HNF1B, HNRNPM, IBTK, IVD, LMNA, LRP3, LY6E, MAP2K7, MAP4, MAPKAPK2, MBD3, MBOAT2, MRM1,
MSRB2, MYOZ1, NSD3, NUDT2, NUP160, OGG1, PAFAH2, PCNX2, PDCD6, PEX3, PIP4K2B, PLA2G6, PMS2P2, PPP1R7, PPP4R4, PRAF2, PRDM1, PRKCZ, PRRC2B, PTK2B, PYGB, RIN1, RNGTT, RPAP2, SCAI,
SEC23IP, SLAMF7, SLC25A16, SLC8B1, SMARCD1, ST3GAL1, SULT1A2, SWAP70, SYNGR1, TRAM2, TRIM36, UBQLN4, UGCG, WASF3, XRCC3, ZBTB7A, ZDHHC24, ZFYVE9, ZMYND8, ZNF324, ZNF444, ZNF473, ZNF576, ZNF710

Decreased expression (99):
ABHD17B, ABHD4, ACTR3B, ADA2, ADORA3, AIRIM, ANXA2P2, ARAP3, ARF5, BAHD1, BAK1, BRIP1, C21orf91, C8orf44, CBL, CEP97, CHMP1A, CILK1, CRTAP, CWC25, DDX43, DHRS7B, DLST, DNAL4, DTWD1,
DTX4, ERCC2, EXOC5, FOSL1, GJA1, GNA13, GNL1, GRWD1, GTF3C4, H2AC11, KIF1B, LAMP5, LIMD2, MAFB, MAP3K2, MAPK3, MBIP, MED22, METTL2B, MGAT4A, MLYCD, MST1, MYO19, MYO5C, NABP2,
NPFFR1, NR2C2, OSGEPL1, PCBD1, PDK1, PGM3, PJA1, PSAT1, QPCT, RIPK1, RNF122, RNF146, RNF25, RNPEPL1, SALL2, SAMD9, SAMHD1, SERPINB10, SIDT1, SLC27A3, SLC7A7, SLITRK5, SMYD5, STEEP1, STK16,
STK25, TAF15, TCTN2, TGM5, TMEM62, TNNT1, TNRC6B, TOR4A, TRAF6, TSPAN32, TTC4, TYW2, VSIG4, WDR5B, WDR76, ZBTB6, ZNF134, ZNF35, ZNF510, ZNF557, ZNF629, ZNF665, ZNF767P, ZNF8
